Silenced gene: ZNF488
Species: Homo sapiens
Database: CM4AI KOLF21J CRISPRi Gene Perturbation Atlas, Harmonizome

Up-regulated genes (230):
NIPAL4, SDR42E2, PITX2, PRELID3B, CCL15, TREH, ALDH8A1, PDZK1IP1, CRTAM, PAPOLG, EGR3, NOP14, CAPZA2, SLC4A1, PCDHGA5, NPAP1, MCM7, MGAT4D, RDH16, IRF5, AAK1, OPRL1, TRIO, MC5R, TUBB8,
SLC38A12, DHX40, HHLA2, TFCP2L1, GABARAPL1, LIPI, OXA1L, TMEM132E, RPS12, ENTHD1, PPP6C, PIMREG, CA6, GABRA6, MUC13, SERPINA10, TCF21, ASGR2, ADAM20, CRYBB2, LOC124903372, TMPPE, DNAH17, OR14A16, TNNC1,
ASB5, UQCRB, RPL12, PDE1B, CTXND2, SH2D6, RGS11, FOXA2, SYNGR4, MYEOV, SLC13A5, ACTB, MOS, TAFA1, CNTNAP4, CRHBP, TMCO2, RPL35, ETDA, NIPSNAP3B, IL12A, KRT78, GATA3, CLCNKA, C2CD4B,
SERPINE2, S100A11, AGXT2, FAM151A, C1orf35, NRN1, CCDC42, SNTN, OR10A6, PCDHGA9, ISG20, PA2G4, TMPRSS13, PLAAT2, PPP1R14C, QNG1, FAM217B, RPA1, H3-5, CMPK2, MARVELD3, HHIPL2, ACTL8, DIPK1C, DLL4,
CHRNG, HS3ST3A1, GSTT2, DNAAF1, CHRD, ARMS2, TMPRSS11F, CHST6, UBTD2, SLX1A, ANG, SPOCD1, TBX15, TMEM52B, CCNF, KIAA1191, DGCR6L, PAX1, FOLR1, ZNF257, NYAP2, ROPN1L, ARL2, EDN3, PCDHGA4,
PRPF19, SLC26A9, ACR, ZNF837, CPT2, CLCN7, ZSCAN21, NSMAF, NPAS4, PXT1, SULT1A1, NAP1L1, SLC22A8, CD27, RPS15, STPG3, LY9, ANKRD62, PGM1, KRT18, BBX, ITPK1, HGF, UBA3, LRRC72,
LYZL6, P2RX2, KCNK3, SOX12, OTOF, AVPR1B, DNAH7, ARSI, CASTOR2, ALG12, SNX2, ERP29, MAP3K7CL, TG, RNF11, SRF, TRPM5, SHANK3, HLA-DPA1, EIF4E1B, SLC26A1, CIB3, LIX1L, CEBPA, ALAS2,
H2BC3, RPS15A, PTX3, CASR, TMEM17, CDHR2, MUC21, BTN2A2, CERKL, LRRC63, CMTM5, CORT, SLC25A34, LSM1, CAPS, INCA1, EPO, CRB1, BTF3, BTNL2, PLEKHD1, APLNR, CXCL16, PNKD, NHERF1,
MFAP5, DDX47, PTGDR, SCGN, NDUFB6, TPPP3, LY6G6C, DPPA3, GPAT4, TMEM235, S1PR5, CLCF1, CD69, GPR83, PLA2G4E, SLC3A1, PEX13, PAX6, KLHL9, TTPAL, SRD5A1, FAM163A, RAB41, PLVAP, FNDC8,
MMP19, TRIM50, GJA10, GPR78, NEUROD2
